Cell-essential genes in LP-1
Homo sapiens, BioGRID ORCS

Genes with a Scaled Bayesian Factor (BF) greater than 0 were identified as fitness genes (hits) for this cell line in this CRISPR screen. The modified BAGEL analysis computed gene-level BFs by the sgRNAs by averaging them instead of summing them. A 5% FDR threshold was used.

Cells: LP-1 (Multiple Myeloma Cell Line)
Setup: Timecourse, 14 Days
Phenotype: cell proliferation
Library: Human CRISPR Library v.1.1 (CRISPRn, knockout, Cas9)
Format: Pool, negative selection
Genes scored: 17995
Analysis: BAGEL
Hit criterion: Score.1 (Bayes Factor) > 0.0
Study: Behan FM (2019), PMID 30971826

Hits (1448):
YBX1, XRCC6, XAB2, UBL5, UBA52, TUBB, SRP54, SPC24, SNRPG, SNRPE, RRM1, RPS4X, RPS29, RPS28, RPS25, RPS18, RPS14, RPS12, RPLP1, RPL8, RPL5, RPL37A, RPL34, RPL31, RPL26,
RPL23, RPL18A, RPL15, RPL13, RGPD6, RBM39, RAN, PSMD11, PSMA6, PSMA3, POLR2G, POLR2A, PCNA, NSF, NEDD8, MAF, LCE1E, KIF11, HSPE1, H2BC7, FAM86B1, EIF1AX, DTL, DARS1, COPB2,
CDC27, CCNK, BIRC5, BCL2L2-PABPN1, AURKB, ATP6V0C, ATP6V0D1, HSPD1, POLR1F, RPL36, PHB1, TCP1, ESPL1, SNRPD3, CSE1L, PSMC3, EIF4A3, WDR33, ABCE1, SRSF3, TUBA1B, RPS7, DHFR, PRELID1, PSMA2,
CDK1, CDK6, ORC6, DAP3, RPL24, SNU13, THOC2, TBC1D3F, WEE1, PSMB4, RPS3, PRELID3B, LUC7L3, RPL6, CLP1, PAFAH1B1, RPS8, RPS15, EIF3B, SNRPA1, DHDDS, SF3B5, MED4, UBE2M, PUF60,
SS18L2, SNRPF, LRR1, RPL3, RPL36A, RAD51C, POLR2B, POLD1, PPWD1, ATP6V1A, RANGAP1, NUP85, PRPF38A, MAD2L1, NARS1, TINF2, CDC7, EIF3F, RPL11, SMU1, HEATR1, H2BC9, ERVW-1, VCP, POLR2C,
YRDC, CKAP5, SUPT16H, SRSF2, SARS1, RPS19, CCND2, PSMD12, SF3B3, ERH, RPL12, AHCTF1, NUP155, LIAS, PSMA7, RPS15A, RCC1, RPA3, SNRPD1, MED11, MEF2C, RPS16, RPS23, SPOUT1, TTC27,
PSMC4, TXNL4B, SEH1L, RPS20, PSMA5, MED6, SF3A3, DAD1, SF1, PKMYT1, PHB2, RPS21, PSMC6, NIP7, FBXO11, LSM2, RPL19, PLK4, GMPS, LSM5, MCM7, RNF20, RACK1, COPB1, DYNC1I2,
KIF23, SUMO2, RPS11, EIF3D, ARL2, EEF2, ALG1L1P, SUPT5H, PSMD3, BANF1, COXFA4, AARS1, TOP2A, LARS1, GTF2B, PRPF19, NUTF2, PLK1, RPL32, GGPS1, CPSF3, GUK1, USP39, UBE2I, NIFK,
SMARCB1, HMGCS1, RPF2, RPSA, NOP58, RFC5, PSMD6, SLU7, SPC25, ERCC3, POLR2F, SF3B6, H2BC15, RBMX, RAD51, HNRNPK, ANAPC10, LCE1A, GPX4, RPL21, SUPT6H, CDC16, TONSL, DYNLRB1, GET3,
CDK9, CFL1, NAA50, HNRNPL, POLR2D, PSMB3, TTI1, ACTR10, XRCC3, NOP16, CNOT3, NAPG, DDX20, IRF2, ELOB, POU2AF1, RPS5, H2BC3, RPL13A, SUPT4H1, DNM2, EIF6, RPL17, CDC37, MED31,
CCT6A, CENPM, PTPN11, SEC13, CHMP2A, EIF1, DDX54, RIOK2, RPL35, EIF4G1, KPNB1, MAT2A, CCNA2, SCD, TARDBP, NCBP1, RPL10A, RPL27A, PSMA1, RBM25, ARIH1, RPLP0, GNL3, HEATR3, RPL38,
SNRNP200, PIM2, TANGO6, VPS25, EIF2B2, CRNKL1, SEM1, PRPF31, UPF1, PRAMEF5, STX18, TMA7, VCY, EPRS1, GTF2A2, TOMM22, LSM7, PPP1R15B, MED20, GINS1, LTO1, ANAPC1, NDC1, ARCN1, MT1E,
ISCA1, NDUFC2-KCTD14, ATP5F1B, GTF2E2, LONP1, DLST, ATP6V1E1, UFD1, TOMM20, AQR, NCBP2, RSL1D1, IMP3, SRSF7, YARS1, PAM16, TRMT112, EEF1A1, ELOF1, VPS52, MIS12, WDR75, CDK7, NELFCD, MTBP,
RPLP2, EFTUD2, ATP6V1B2, POLR3A, BNIP1, DHX9, TARS1, MDN1, PSMB5, SAE1, NUP93, COPZ1, KDSR, DTYMK, LAS1L, MED19, TRAPPC3, GPN1, IARS1, MRPS34, QARS1, PRPF8, HAUS4, PAK1IP1, SRP19,
PPIA, PSMB2, CSNK2B, RUVBL2, POLR2I, NSL1, LSM3, UBTF, PLGLB2, WDR43, RIOK1, CWC22, WDHD1, EIF4E, MFAP1, SLC20A1, SKIC8, CHEK1, DDX47, CENPK, PSMD2, ATP5F1A, VPS28, RPL22, COX6B1,
U2AF2, GRPEL1, MED29, HAUS3, SAP30BP, TUT1, TICRR, TRAPPC2, BRD4, LYRM4, NFU1, MRPL34, RPL14, VARS1, PRPF38B, MMS22L, NUS1, UPF2, CARS1, MTRF1L, LSM4, SMC4, PRIM1, PSMC1, CSNK1A1,
DEFB103B, SMAD7, GTPBP4, EIF3I, DDX18, DHX37, NDUFA11, GARS1, SMARCA5, CENATAC, SNRPB2, POLR2E, RPS13, NUP88, NUP35, COQ4, POTEM, INTS9, INTS11, EXOSC6, NAMPT, EIF3M, PRPF40A, MCM3AP, MAD2L2,
SDE2, CTDP1, AFG3L2, COPS5, NDUFC2, SLC35B1, PSMG3, NDUFB9, LTV1, RPS9, RPA1, PSMD14, PPP1CB, CDC123, ADSS2, NCAPG, XRN2, RBBP4, SNRPB, ACTR2, FDPS, ALG9, SLC4A7, SNRPD2, AAMP,
STRAP, INTS2, TSR2, UROD, ZNF217, CENPN, PCID2, 729574, USP17L5, MYC, WDR70, NCAPH, FDXR, CCT8, SNW1, UQCRFS1, ADSL, RPS27A, COPA, NUP133, INTS8, GET4, STX4, NUDT4, ZBTB38,
GINS2, PSMC2, CHAF1A, MCM6, GTF2E1, SDHD, RPL7, PRC1, RPAP1, MAGOH, RBBP8, DLD, FPGS, UTP15, NUP214, PDRG1, COPS2, TXNL4A, RPA2, PTMA, COX17, GABPA, NUDT21, MARS1, CCT2,
RFC3, RRS1, RBM14, SFPQ, PSMB6, CYCS, DDX10, CAPZB, UBA1, UTP4, CCT7, PMPCB, MRPL57, NAPA, INTS7, TUBGCP4, SMARCE1, SACM1L, RPL18, EIF4A1, IGBP1, POLRMT, POLR3B, ALG11, DONSON,
SYS1, SLC25A38, AK2, RTF2, MED28, CDC20, BCCIP, RPL7L1, ATR, DUXA, RHEB, CDC45, ABCB7, REEP4, NELFA, MCM2, DKC1, MAK16, ACTR1A, POLR2H, POLA2, NELFB, ATP1B3, RABL2A, RPL4,
POLR2L, ATP6V1D, TAF6, BUD23, ELOC, HDAC3, EIF2B4, MRPL45, RBSN, H3C14, TAF1, SNRNP25, NRBP1, RCL1, FBXO5, EIF2S3, NMT1, SMG6, RRM2, PGAM4, DDB1, PPA2, MRPS24, POM121C, HNRNPH1,
ZPR1, UXT, KIN, H2AC14, ATP2A2, ILF3, KAT8, SNRNP27, GMPPB, BCLAF1, USPL1, SUZ12, AGPAT1, THOC1, HAUS1, WDR82, DHX36, COPG1, HIGD2A, SRBD1, AP2S1, SIN3A, MED27, TBCB, RPL30,
POLR3K, URI1, DDOST, POLR1B, GTF2H2C, RPS6, MED17, TUBGCP3, CDC42, EFR3A, FNTB, NVL, NDUFA13, PSMG4, DDX56, DNLZ, HAUS6, TRAPPC1, IFNA21, NGDN, FECH, RPL27, DUT, SRRM1, OGT,
NOL10, RAD17, ARF1, ZNF830, MZT1, VPS54, ISCU, PNN, VDAC2, NOL9, UTP20, CCNC, H2BC4, NDUFS5, MRPS28, TRAPPC8, RBM22, UBA2, PRAMEF6, SCAP, SNRNP40, DENR, TIMM13, ERCC2, PPIL2,
NUF2, YJU2, MRPL17, SNRNP70, METTL17, INO80, GLRX5, RFC2, RPS24, TOMM40, UTP25, ALG2, SOD2, HCFC1, SSRP1, LAMTOR3, COX5B, PDCD7, MAX, DHX15, NSA2, CHAF1B, MARCHF5, MCM5, NPLOC4,
PSMD1, HNRNPU, MRPS10, XRN1, RRP15, SDHC, H2AC15, WDR12, SF3A1, RAMAC, SUPV3L1, TOPBP1, SNAPC1, POMP, SART3, TSG101, POLR1C, COX20, GART, PRDM1, MRPS33, RABGGTB, ATP6V1H, GPN2, PTPN23,
NONO, EXOSC3, KANSL2, HJURP, NUP50, BUB3, DBR1, SSU72, NDUFA6, ZNF207, EWSR1, TRNT1, ATP6AP1, ZBTB11, FARSA, PABPN1, SNAPC2, SPDL1, EIF1AD, NDUFA8, NOP9, LAMTOR2, KRTAP4-11, SDAD1, NAT10,
BRIX1, ISCA2, RMI1, EIF3A, FBL, EEF1B2, POLR3F, NDUFB8, CDC6, BRPF1, LCE1F, RFWD3, MRPL41, POLR2K, CRCP, MED21, RINT1, XCL1, SNAPC3, WDR18, H2AC16, GTF2IRD2, PSMD13, IFITM3, H3-4,
IGF1R, ATP5MG, KARS1, XRCC5, RPF1, PAF1, PGM3, MRPS21, PDPK1, DSN1, SMNDC1, NUP160, TXN, TOMM70, ELL2, CUL3, MANF, PGD, RUNX2, RPP38, MRPS2, CAD, GOLT1B, ATP5PB, PHAX,
YKT6, CHERP, NDUFAF4, COX7B, DDX21, DNTTIP2, SDHB, NUP43, MASTL, TAF10, NHP2, RIC1, RAE1, CDC5L, EXOSC2, SMS, CENPW, MRPS14, EXOSC7, H3C13, ZBTB35, SCGB1C1, FBXW11, PES1, SAP18,
GEMIN5, TUBA1C, NRBF2, SEC61G, COG8, COPS6, BORA, NRDE2, THOC5, NDUFAF1, EIF2S1, SMC2, GSPT1, MIX23, QRSL1, CENPC, CEP192, CCT5, H2BC13, GMNN, RPP25L, EMC7, LDHA, PPP4C, TOP1,
DSCR4, COA5, HAUS7, RBBP6, MPHOSPH10, DCTN5, MRPS25, CFAP298, TUBGCP5, GFPT1, TRIM49D1, VPS16, DDX49, EIF2B3, ENY2, H2AB1, U2AF1, ATP2C1, RAD51B, NUP98, INTS4, UCHL5, PMM2, NAA38, GOT2,
DDX6, RPL7A, VPS41, GPS1, FNTA, UTP6, DEXI, RPAP2, ATP1A1, NDUFB7, PTCD3, PTTG1, NDUFA9, MT1B, MRPL11, BRF2, MRPS6, ARFRP1, TIMM23, GGTLC2, MRPL37, RAD1, DR1, RNGTT, H2AC17,
KRTAP5-6, RSL24D1, CPD, TUFM, RFC4, ARL5B, RAB6A, VTI1B, ZNG1C, CYC1, UQCRC1, FSAF1, EXOSC9, IBA57, RAP1B, SPRTN, RNF168, UQCRQ, WDR3, ARF4, DEFB4A, NDUFV1, CHMP6, CDT1, RPL23A,
FANCI, RPL35A, BCAS2, VOPP1, SF3A2, PDE12, MSTO1, SSX4, SLC2A1, MED24, ELAC2, CIAO3, DNAJB11, SMC5, NCAPH2, CCT3, EXOSC4, SMG7, ARPP19, MRPS31, C12orf75, IARS2, NUP153, ZNF141, RFK,
COPE, FARSB, TIMMDC1, EIF3L, MCL1, PWP1, CDK11A, PWP2, NDUFA3, SMC6, DPM1, HINFP, CMPK1, POT1, NRF1, MOB4, YARS2, PSMA4, RASA4, LCE1C, KCTD10, PRMT5, MTOR, SSX2, PMF1,
NOM1, ILF2, UBAP1, CCNL1, ZNG1A, TMEM183A, HSPA8, ATP5F1C, PDSS1, NOC2L, WDR7, TOP3A, GINS4, ATP5F1D, CCNH, CENPE, H2AJ, INCENP, CINP, SEC63, DHFR2, PSMB7, MTREX, RPE, TTC4,
LIPT1, CHMP4B, GTF2F2, HNRNPC, UBB, TRAPPC11, TIMM9, FLCN, MED30, YAE1, CSTF3, RRP9, NAA15, ANAPC4, RNMT, MRPL43, HAUS5, NUP37, NOP14, DHX16, XAGE3, ATP6V1G1, MRPL10, IPPK, FKBP1A,
CENPA, FDX2, ANAPC5, NDUFAF3, USP7, CHCHD4, IPO13, THRAP3, ACAD9, MED23, INTS1, MRPL36, TRMT5, MRPS18A, MRPS11, WARS2, TAF1C, TFRC, ETFRF1, DNAJA3, ANAPC2, MIS18BP1, PPIL4, MTHFD1, HNRNPA2B1,
TRRAP, BRF1, MED18, TFB2M, CPSF2, TRAPPC5, NDUFS8, HTATSF1, SYMPK, SEPHS2, ALYREF, LIN52, ATP6V0B, GGTLC1, ATP5PF, RRP12, EIF5A, HUS1, NDUFB3, DDX41, SLIRP, PDCD11, PISD, SNAPC5, DSTN,
SCFD1, YWHAZ, BTBD7, URB2, VPS53, SYF2, PSMG2, MRPS5, TNPO3, EEF1G, ZC3H8, SF3B1, FASTKD5, NAA20, VPS18, AKR1D1, PSMG1, MYBBP1A, RARS1, CACYBP, SYVN1, AHCYL1, TPX2, IRF4, PCBP1,
MARS2, GPN3, ASCC3, FURIN, PGK1, TPR, NDUFB4, TTC1, IMP4, ELF2, WDR36, POP7, TVP23C-CDRT4, MRPL55, COX6C, DDX52, XPO4, OTOP1, NOP56, ALG14, H2BC11, KANSL3, H2BC12, UFL1, PMF1-BGLAP,
COQ2, CTPS1, NOL8, THG1L, NEDD1, TFAM, SLBP, COX7C, ATP5PO, MED13L, NPAT, IK, SKP2, RPS10, MTFMT, ZCCHC9, DOHH, CENPI, LETM1, RBX1, MBTPS2, RBM17, CDCA8, ZNF335, LGALS9C,
RABGGTA, CFLAR, TFB1M, AZIN1, ABT1, PRRC2C, TMEM230, NOL6, RMP64, RBMXL1, KRTAP5-1, SMG1, UQCRC2, ORC4, ITPK1, DNM1L, ZNF407, MPDU1, PPCS, STK11, CDC73, TMED10, SNAP23, IQCB1, GTF2A1,
THAP1, UTP14A, EIF4G2, ATL2, ZNF705D, UTP23, RBBP5, MRPL39, CEP55, HMGA1, USP10, GRWD1, PPA1, TIMELESS, SSB, DGCR8, MTPAP, MRPL18, CHMP3, VCF2, ATP6V1F, EIF5, ZNF492, IDI1, OIP5,
PCBP2, DCTN4, MCM3, TAF13, DHX8, THAP5, MVK, COG1, ACTG1, CPSF1, CENPL, DDX46, WDR5, TUBB8, NFYC, AATF, PPP1R12A, BACC1, EPCAM, SF3B2, RRP1, RAB1A, SRP68, TTK, GPHRA,
CCDC59, PPP1CA, RNASEK, THOC3, NDUFAF8, DPF2, MCTS1, PYURF, H2BC6, MBTPS1, HK2, RRAGA, ISY1, GTF2F1, FLI1, KRTAP5-8, SOD1, KRTAP9-4, ARMC1, SETD2, TRPM7, CHCHD1, MRPL32, SAMM50, MED16,
PIK3CA, CBFB, STXBP3, IL3, THOC7, FASTKD4, NUP58, ELL, FANCD2, MRPL48, NDUFB6, MRPL20, PKM, COX5A, HCCS, U2SURP, BRD2, DNAJC11, MED25, NOL12, YPEL5, DYNC1H1, MRPL21, UQCR10, PTPA,
EIF5AL1, ARID1A, SASS6, STN1, TAF12, CTR9, INTS3, RILP, GTF2H4, PTMS, CNOT1, BOLA3, PFDN1, DNAJC17, NDUFB1, DPY30, WBP1, COG3, POLD3, PTBP1, OGDH, VPS50, ORC1, YWHAE, MRPL38,
UTP11, MRPS9, ANKLE2, NOP10, TTF1, TIMM44, ADH5, APOBEC4, VMA22, MAP1LC3B, MRPS23, HYDIN, RANBP2, LAMTOR4, MUC20, SRFBP1, PRR13, BOP1, ZNF285, PFDN6, SUGP1, RNPS1, RPP14, RPL37, BUD31,
MRPS26, CTCF, RPP30, ALG13, RPL26L1, MRTO4, BTAF1, RGS13, DEFB103A, ARGLU1, SLTM, ALAS1, PERP, PPP2R3C, NDUFAB1, PNPT1, HNRNPA1, UTP18, PFN1, ZNF98, GTF3C2, PSTK, VDAC1, RNF103-CHMP3, PGGT1B,
PNISR, VARS2, SNRNP35, MED12, APIP, TADA2B, TBCA, FCF1, LSG1, TSLIG1, KRTCAP2, MCRS1, UFM1, FIP1L1, GNL3L, XRCC2, SERBP1, MRPL27, MLST8, MRPL35, CEBPZ, TGFBRAP1, VHL, MT1H, CDS2,
MED26, SRCAP, EED, DNAAF5, CD86, SGF29, GTF2H1, AKR1B15, ARPC3, NUP107, POLE2, SVBP, IPMK, GBF1, RPL28, POTEJ, NUMA1, PEAR1, NELFE, H2AC12, PGAM1, NOC4L, BAK1, YTHDC1, CCT4,
UBA3, TFIP11, RAB14, MRPS35, PARS2, RGP1, DEFB104B, TRIM49, HSP90B1, MT1A, LRP8, SRP9, CFHR4, ACLY, TAX1BP3, HSCB, KAT7, POLD2, MVD, GCSH, HERPUD1, PITPNB, PMPCA, DNAJC8, MRPL4,
GOLGA6A, CRIPTO, TUBGCP2, CTBP1, SFR1, TRAIP, DDX27, WAPL, LRPPRC, MBD3L3, ECT2, AFG2A, CDIN1, SLC25A5, EIF2S2, AASDHPPT, SLC25A3, TERF1, SEL1L, SPCS3, HNRNPM, TTF2, GNB1L, FAM32A, LCE3A,
KRTAP12-4, NSUN4, MEPCE, RNF8, KIF4A, EBLN1, KCMF1, POP4, MTG2, AHCYL2, VBP1, MED9, PELP1, COX10, ARHGEF35, OCIAD1, OLA1, TAF8, HGS, SNUPN, KPNA4, PSMB1, AIRIM
